Set: Class Gata3 Reprograms Gain GSE99479 11
Species: Homo sapiens
Database: Enrichr library RNAseq Automatic GEO Signatures Human
Study: GSE99479
Set type: genes differentially expressed between conditions of a GEO RNA-seq study

Up-regulated or higher (250):
RPS8P3, EEF1A1P16, RPL7P11, NPIPB3, RP11-543E8.2, CTD-2061E19.1, RPL30P14, UBA7, FRK, MYO1B, C6orf141, RP11-795H16.2, XDH, EEF1A1P12, RPL29P24, RPS4XP13, RPL7AP38, PSMB8, NACA3P, AC004920.2, HSPD1P7, SP100, SP3P, RP11-85G20.2, XAF1,
RP11-344H11.5, IRX1, ZNF512, RPLP0P11, PKHD1, RP11-166J22.1, RPS16P9, CYP2B7P, RP11-329A14.2, CTD-2538A21.1, RTP4, RPL21P13, CPE, COL21A1, CCN2, SPINK13, ALDH1A1, GSTM5, RPL19P14, RP1-228H13.1, RP11-1029M24.4, CFAP44, ANKRD30B, DDX60L, GALNT7,
RPL7P14, BAZ2B, AC009413.2, RPL17P51, AC108039.1, RP11-77P16.1, CDKL5, MCAM, AC016712.2, PABPC3, BST2, C1orf21, WLS, PSMA6P1, FXYD6P1, EIF1P7, CTD-2287O16.1, PIK3R1, HSPA1L, RP3-406A7.3, RPL4P4, RP4-580O19.2, RP11-458F8.3, LRP1, RPS7P6,
OAS2, SRSF5, RP11-177C12.4, DDX60, ZNF80, SUCLG2P2, UBE2E3, ERVW-2, TMSB4XP6, DPEP3, RPL9P8, RP4-803A2.1, RPL17P20, OAS1, HSP90AB6P, RP11-265B8.5, S100A14, USP18, PHB1P21, STAT2, HLA-F, C3, CES1, BTF3P7, AC016739.2,
HSP90B2P, RP4-570O12.2, RP6-29D12.3, IFITM2, RIN2, DHX58, HLA-A, EIF1P4, IFIT5, RPL24P4, HNRNPA3P16, RP11-467L13.4, RPS3AP22, TFF3, RP11-343B5.1, RAG1, AF131215.1, PARP14, CD36, CAPG, ZNF25, UBE2L6, TRIM38, NOL4L, RP11-1084J3.1,
KRT19P1, AC114755.4, IFI27, EEF1A1P5, RPL10P1, IFI6, ABCA1, RP11-51O6.1, RAB11FIP1P1, PI15, TUBA4A, STAT1, PPFIBP2, SH3PXD2A, RPL4P3, GSTP1, AC104076.2, DNMT3A, ZNF26, CYCSP48, AGAP9, ZNF655, RP11-126D17.1, RP4-765C7.2, CFB,
RPL21P6, APOL6, RPS4XP21, THBS2, AC017079.3, AC099535.4, RP11-147K6.2, HLA-B, RPSAP53, RP11-429H5.1, PLAAT4, FTH1P2, RPL12P21, MX1, RP3-406A7.1, RP4-654C18.1, OAS3, TARDBPP1, DMD, RP11-340I6.6, PARP9, RP11-824M15.3, HELZ2, RP11-7D5.2, DDIT3,
NACA4P, CTB-85P21.1, MT1P3, TAGLN, IRF9, RPS4XP19, NOVA1, HSP90AB3P, IFITM3, RP1-182O16.1, HLA-C, RPS19P1, RPSAP28, RIGI, ZBTB18, RPL7AP6, TSPAN5, AC006445.6, RP3-510O8.3, CHCHD3P1, EEF1A1P24, RP11-52I18.1, DERA, DDX3Y, RPL5P8,
TM4SF1, RPL36AP6, BTN3A1, IFITM1, RPS4XP10, ELAPOR2, RP4-775C13.1, RPSAP31, HMGCS2, RP11-313E4.1, RP11-307I14.2, S100A6, FTH1P5, CAPN13, RPSAP11, RPL18P13, RP11-538P18.1, YPEL3, RPS15AP9, LPL, RP5-837J1.1, RPLP0P6, C1QTNF3-AMACR, PPM1K, ISG15,
TXNIP, AC092569.2, RPS23P7, DNAJA1P5, CD9, RPL34P33, RP11-369G6.2, EEF1A1P10, HNRNPH1P3, ZBTB20, HERC6, CTSK, RP11-28P17.3, DNAJA1P3, RPL10L, RP5-836E8.1, HSPD1P8, MMP14, FLRT3, RP11-215P8.1, TRANK1, RP5-854E16.2, RP11-249C24.12, DTX3L, RPS15AP25

Down-regulated or lower (250):
FAM168B, C14orf132, DHCR7, IER3, WDR5, C1orf198, NNT, UPK3B, PRKAR2A, DIAPH3, RAPGEFL1, FBXO45, ASAH1, MTA2, EIF4G1, STC2, PMPCA, HK1, EBP, UAP1L1, GRIK4, ITGAV, RBM20, QSOX2, FOXM1,
GTF3C4, NUP188, PRRG4, THSD4, OGDH, TRIM28, ISYNA1, ESPL1, ATP6V1B2, PCYOX1, DNAJA3, FOXRED2, ELAVL1, TENM3, EIF3B, PPP2R2C, SYT12, BPNT2, INCENP, LDLR, CTSB, PIK3CB, EBPL, EHD1, ADRA2A,
POMT1, B4GALT1, NHERF1, EXOC8, QNG1, SLC7A1, LAMC1, NPC2, RAB29, NAAA, PCDHGB5, STK24, PRKCSH, CLPTM1, PTGFRN, NBPF15, PNMA1, CHST14, OSMR, CRIM1, DPY19L1, SCD, IFT25, ABAT, LARP1,
C21orf58, CRABP2, LMBRD2, NPEPPS, DLAT, EPS15L1, EEF1A2, FJX1, PBK, SMARCC1, DNASE2, DAG1, ITPRIPL2, RNPEP, SNX18, ADCY9, DHCR24, MEGF9, C9orf40, PHACTR1, NPNT, ZDHHC20, HDGF, CREG1, ABCB10,
TMEM245, TCOF1, UBQLN4, ENAH, TACC3, PATL1, SCARA3, BRI3BP, KHSRP, FANCG, MYORG, SQLE, FGFR2, MRPS30, YWHAG, TCF7L1, GPC6, GHR, PCDHB8, UBQLN1, TOR3A, THBS1, BAZ1B, TP53, PIGM,
RNF187, SLC1A5, PDCD6, OSBP, IDI1, RIOX1, BROX, FARP1, SLC7A5, TM9SF2, ASS1, CBX5, SATB1, CGGBP1, CNN2, RCC1L, BACE2, SEPTIN8, IARS2, LETM1, SF3B4, TRAM2, SERTAD4, TNS4, PTPN14,
TCAF1, GOLM2, PRKACA, NAXE, WDR26, RAD23B, KCTD3, DNMT1, PDCD4, SUMF2, DIAPH1, SCARB1, GBA1, ARPC5L, ENTR1, SEPTIN9, PHTF2, VEPH1, APEH, RAPGEF1, CUL4A, SIGMAR1, CLPTM1L, DPP3, CERS2,
ZNF770, HNRNPUL1, KLRG2, NIBAN2, PLEKHG4B, CHAMP1, ISG20L2, DOLPP1, ABCA3, ILF3, CCAR2, RECQL4, HEG1, UHMK1, SF3B2, SURF4, PVR, CLU, LASP1, AOPEP, TMEM132A, TICRR, ANXA9, SLC35A4, ESCO2,
SLC31A1, MAP3K1, GPX8, CA12, RP11-544M22.13, PREX1, GLE1, VKORC1L1, FUBP3, DOLK, TFDP1, CRTAP, PPIF, GREB1, APLP1, RHOBTB3, TOR1B, INSIG1, NUCKS1, CHAF1A, PLCD3, CSK, CHRNA5, SLC12A7, FDFT1,
ZMIZ1, TTC39B, MPZL1, FLVCR1, IVD, ZNF217, UBFD1, BCAR3, PLK1, RHOD, PFKFB3, PTPN1, PIGS, TAF5L, REEP4, MAP6D1, NSUN2, TFRC, TUFM, LAMP1, ABCA2, MANEAL, PTGES, UBL3, NDFIP2
